Organism: Mus musculus
Source: Enrichr library RNA-Seq Disease Gene and Drug Signatures from GEO
Set type: genes differentially expressed between conditions of a GEO RNA-seq study
Resource: http://www.ncbi.nlm.nih.gov/geo/

Up-regulated or higher (498):
Gns, mt-Nd6, Gpat3, Ro60, Scarb1, Bcat1, Cfl2, Tnrc6a, Ptms, Medag, BC027072, Rdx, Plcb4, Yme1l1, Golim4, Gbf1, Atp5f1a, Snrnp200, Impdh1, Aff1, Morf4l1, Trip12, Frmpd2, Hp1bp3, mt-Nd3,
Aplp1, Ccdc186, Abca5, Hsp90b1, Wdr6, Ncam1, Kpna2, Mtpn, Sptb, Dll1, Skil, Hsp90aa1, Oga, Slc44a1, Cds2, Fdft1, G3bp2, Syne2, Igsf11, Camsap1, Narf, mt-Nd4l, Gabrr3, Lamp1, Mtmr6,
Eml1, Pde6a, Plekhb1, Plec, Cbx6, Limk2, Glo1, Tax1bp1, Pank3, Ngfr, Mlec, Fzd10, Map1b, mt-Nd4, Aco2, Galnt1, Ewsr1, Gm44060, Ankrd12, Prom1, Usp9x, Phip, Btg2, Snrnp70, Mtch1,
Rufy3, Prkacb, Slc20a1, Lpgat1, Dnm1l, Ganab, Hnrnpf, Xpo1, Pdia3, Nsd1, Nbr1, Gpcpd1, Mrfap1, Ddx17, Actg1, C2cd2l, GM10715, Saxo6, Hspa9, Eif5, Slc25a4, Zfand5, Eml5, Tuba1a, Polr2b,
mt-Nd2, Sdc4, Cers4, Tpd52, Lrit1, Oxct1, Ccdc136, Dicer1, Lman1, Lars2, Capn7, Grsf1, Arid3b, Plekha1, Cyp51, Pacsin1, Add1, Rnf20, Klhl24, Kcnb2, Fryl, Cit, Mib1, Cdc50a, Gm28661,
Atp5f1b, Podxl, Acly, Tet3, GM10717, Ccl9, Sf3b2, Tub, Gas6, Fam20b, Slc12a5, Qsox1, Atp2a2, Tnc, Ttyh2, Sec14l1, H3f3a, Kif13a, Uhmk1, Aplp2, GM11168, Ampd2, Kmt2e, Slc16a6, Rbp3,
Pals2, Garre1, Nedd4, Akt3, Epb41l5, Slc4a7, Tpr, Acsl1, Elovl2, Nucks1, Tfrc, Fam171b, Daam1, Slc38a3, Dmxl2, GM10801, Ckap5, Cacna2d4, Zyg11b, Atp6v0a1, Calcoco1, Mbnl2, Cltb, Acsl3, Bub1b,
Gm28437, Ywhaz, Srpra, Napb, Ddb1, Dctn1, Prpf8, Aldoc, Paip2, mt-Co2, Add2, Ap1b1, Gapdh, Parp1, Kdm5b, Pdzd2, Zdhhc5, Icmt, Dgkd, Klhdc8b, Madd, Taf1, Uba1, Stard7, Tc2n,
Camk2d, Slc31a1, Akap11, Limch1, Hook3, Selenot, Cdhr1, Hmgcr, Hmgn2, Mab21l1, Fam120a, St13, Ndfip1, Acadvl, Atp8a2, Otud7b, Eif4g1, Clu, Mapk6, Alpk2, mt-Atp8, Rev3l, Pcdhac2, Sv2b, Kcnma1,
Riok3, Tgoln1, Cbx5, Mmachc, Peg3, Mogat1, Ank2, Pitpnm1, Pde4dip, Pygm, Tln2, Hsph1, Mylk, Rpn1, Serinc1, Elovl4, Rp1l1, Ammecr1, Fem1b, Nap1l5, Smarca5, Hspa8, Golga2, Ckb, Ahi1,
Tnrc6b, Ktn1, Ndst1, Cyfip2, Klhl4, Wnk1, Dst, Usp33, mt-Atp6, Elovl5, Canx, Igsf3, Tm9sf3, Ndrg3, Nub1, Hspa5, Aldoa, Shroom3, Chd7, Aff4, Ddx3y, Kmt2a, Ubc, Agpat5, Atp13a3,
Mpp4, Jmjd1c, Acox1, Gabarapl1, Stxbp5, Brd1, AI314180, Gabarap, Parvb, Jam2, Dstyk, Ddx3x, Clcn3, Lrp11, Pgk1, Qars1, Gnb3, Stom, Ap2b1, Purb, Tulp1, Bzw1, Impg2, Tm9sf2, Map2,
Actb, Hspa4l, Cntn1, Tmed2, Nhlrc2, Ccdc47, Atf4, Mapk4, Slc1a2, Braf, Thoc2, Slk, Iars1, Ptprn, Immt, Cecr2, Eif3c, Lbhd1, Stx3, Rbm5, Atp2b1, Dnmt3a, Ubb, Ranbp2, Ube2j1,
Prepl, Pafah1b1, Tnks2, Cltc, Numa1, Mfge8, Dnttip2, Ttyh1, Usp47, Srrm2, Hsp90ab1, Frmd4b, Acsl6, Lifr, Atxn7l3b, Nin, Cckbr, Rragd, Sptan1, Uap1, Cep290, Cpt1a, Igf1r, mt-Cytb, Smarca4,
Ldha, Kif1b, Ube3a, Sf3b1, Rsrc2, Heg1, Gm8355, Me1, Arhgef2, Abhd2, Ppp1r12a, Grina, Pgm2, Mtdh, Smarce1, Stn1, Clstn1, Eif4g2, Fndc3a, Birc6, mt-Nd1, Ctsf, Slc4a10, Gabrb3, Cep170b,
Capza1, Slc38a1, Cap2, Son, Elovl6, Ctnnb1, Gckr, Hmgcs1, 4833439L19Rik, Nrcam, Brwd1, Ddx5, Pdc, Mapre1, Vps37a, Arl6ip1, Got1, Tnpo1, Atp1b2, Mlf2, Bnip3l, Tet2, Chgb, Ppp3ca, Lasp1,
Cnot6, Clasp1, Vldlr, Ankrd52, Smpd1, Cd46, Serinc3, Rbm17, Calr, Tubb5, Ahcyl2, Ric3, Cnot1, Csnk1a1, Ybx1, Dync1h1, Arrdc3, Or2y7, Esco1, Atp11a, Fyco1, Syt1, GM10721, Syp, mt-Nd5,
Ssx2ip, Maged1, GM10718, Calm2, GM10719, Dixdc1, Dlg4, Impg1, Tram1, Dynll1, Agr2, Slc12a6, Etnk1, Lrrc8b, mt-Co1, Mllt6, Tmx1, Knop1, Morf4l2, Hnrnpk, Gm7336, Pde6h, Gramd1b, Rasgrf2, Ankrd33b,
Ctsb, Cdk6, Plekha8, Lpcat2, Miga1, Crx, Pomt2, Lcor, Nr6a1, Unc80, Golgb1, Sp1, Csde1, Scg3, Pter, Cpe, Gpx4, Hmgn1, Ralgapa1, Twsg1, Osbpl8, Plod1, Slc6a8, Nptn, Zdhhc2,
Elfn1, Nptx1, Secisbp2l, Adipor1, Tbc1d8, Mettl16, Chd4, C1ql3, Dpysl3, Atp1a3, Vezf1, Dync1li1, Stat3, Ago2, Arl5a, Nckap1, Sesn3, Kif21b, Setd7, Stag2, Sh3glb1, Skp1, Crocc

Down-regulated or lower (498):
Ift25, Epb41l2, Gm10780, Raph1, Pcdh15, Tmem245, Eif2ak2, Gnat2, Kat6b, Cd209c, Mtm1, Ppp1cc, Cxcr2, Dnaaf9, Rd3l, Vmn2r55, Arhgap5, Tnfaip3, Gm14296, Zfp644, Opn1sw, Mycbp2, Gm42785, Kidins220, Bltp1,
A330044P14RIK, Dhtkd1, Mdga2, Gnb5, Sar1a, Vps13d, Gm18451, Cpne5, Dtnb, Eno1, Cplx3, Ncapd2, Traf5, Gpr152, F830016B08Rik, Zfp953, Rif1, Mrgprc2-ps, Kdm5d, Rdh1, Cp, Dnai4, Hnrnph3, Slc9b2, Rabgap1l,
Tnfrsf22, Idh3a, GM17615, Mmp12, Zbtb8os, Rab28, Cd84, Cyb5r4, Oxr1, Gm14391, Lsamp, GM10040, Ap1s3, GM9864, GM21750, Acss3, Hnrnpa1, Cabp4, 6820431F20Rik, Asph, Hnrnpa3, Gria2, Vps13c, Optn, Gm37102,
Gm37515, Sik2, Noct, Nim1k, Gm2011, Ssh2, Rcvrn, Gm42718, Gm14735, Mrpl13, Ccdc24, Dlg2, Pnisr, Zfp457, GM10025, Prkca, Sfi1, Ryr2, Gm6480, Gnb1, Apoe, Cabp5, Macf1, G430049J08Rik, Tnr,
Rtn4, Ssbp2, Gm5537, Mrgpre, Dync2h1, RP23-281F13, Adgrv1, Rs1, Mkln1, Ms4a6c, Yars1, Calb2, Ly6m, Matr3, Herc3, Rabgef1, Herc1, Ppia, Prl8a1, Pdcl, Pex5l, Nopchap1, Lpl, Wdr31, Alms1,
Ccdc34, Amy1, Rorb, Tcf20, Psg16, Pak2, GM21962, Kcne2, Zfp773, Vps50, Adcy1, Spr-ps1, Gm38356, Kcnj14, Ppp2r5a, Rrm1, Ttc3, Dpysl2, Mcoln1, 9930111J21Rik2, Usp53, Hdgfl3, Cnbp, Gm42669, Atrx,
Dnah7b, Ccz1, Paox, Tmem72, Spag9, Gm37601, Gm4841, Pign, Adgrb3, Haus8, Prune2, Dlx6, Reg2, Hspa12a, Fabp12, Cngb1, Gigyf2, Gm31663, Katnip, Strbp, Ccdc141, Zfp300, Msi2, Recql, Tulp4,
Gm43540, Tmcc1, Cdr2, Hk1, Fam3c, Tasp1, Maoa, GM21738, Reln, Scaper, Ift80, Plxna2, GM17555, Nrep, Megf9, Samd13, Tmsb10, C920009B18Rik, Ptbp2, Echs1, Col22a1, Rdh12, Zfp37, Acer2, Pnpla8,
Ark2n, Nbeal1, Lrtm1, Hhat, Gm21769, Snhg11, Epb41, Skint8, Dkk3, Gm57858, Nbea, Tlcd5, Gm44845, Atp2b4, Itga4, Ppa1, Arhgap12, Rims2, Lrrc17, Vdac1, Dcbld2, Gulo, Zfp65, Pisd-ps2, 4930512M02Rik,
Dnajb6, Bicd1, Sag, Xrcc4, Mat2a, Zfp488, GM10800, Nefl, Rtbdn, Slc24a1, Olfm1, Stx1b, Lynx1, Rgs9bp, Cep170, H4c16, Ypel5, Unc13b, Myo5a, Armc2, Fry, Mef2c, Slc25a5, Fgd4, Gm45038,
Pam, Gucy2f, Adarb2, Myrip, Guca1a, Ppp1cb, Luc7l3, Scg2, Rab27b, Cflar, Gzmm, Gm5316, Nvl, Ppp2r3a, Pde6c, Pgam1, Glrb, Lcp1, 4933427I04Rik, Calu, Tfap2b, Strip2, Pdzph1, Capza2, Or51ab3,
Kif5a, Gnat1, Calm1, Cmah, Acad9, Pbx1, Glp2r, Gm11960, Cacna1e, Rom1, Samd7, Smg1, Fat3, Pik3r1, Rhot1, D5Ertd579e, GM21833, Vmn1r58, Kif5c, Tomm20, Sp110, Cplx4, Plcz1, Glrx2, Thrb,
Sphkap, Ces5a, Rab3gap1, Gm17132, Cdc73, Ca8, Syne1, Zfp277, Faim, Hcn1, Dhdh, Spopl, Mpdz, Gm44578, AC182748, Uggt2, Parva, Tafa3, Slc8a3, Dnah9, Rpl7, Prdm11, Guca1b, Wdr1, Vopp1,
GM10722, Dmd, Mtrnr2l7, Grk4, Ccnc, AC132444, 5730480H06Rik, Lhfpl4, E030030I06Rik, Hddc3, Senp7, Memo1, Cd34, Kif24, Slfn9, Hacd1, GM20678, Zdhhc21, Mid1, Pikfyve, Mcmdc2, Serbp1, Galnt11, Cadps, Med23,
Cdcp3, Gm43498, Rho, Gm28362, Rnpc3, Cyp4x1, Gm17131, Gm28438, Tma7, Gm44984, Rnf150, Hexd, Rps24, Stat1, Dnajc1, Six6, Slc38a6, Ip6k2, Tnfrsf10b, St8sia1, Zfp697, Cnga1, Slc7a11, H2ac25, Efr3a,
Tcf4, Mrpl48, Ank3, GM21897, Dgke, Rgs9, Gm42857, Cspp1, Hnrnpr, Eno1b, Tma16, Gm21244, Pla2g5, Lsm14a, Eif4a2, Pkib, Glul, Akap5, Osgep, Gin1, Myo10, Pi15, Acer3, Pla2r1, Ptma,
Eif1ax, Snrk, Cpa6, Gpm6a, Sympk, Pax6, Xpo7, Pcmtd1, Rrp1b, Fam169a, Cd59a, Cdk14, Scarb2, Nrl, Macir, Sh3pxd2b, Luc7l2, Bud23, Unc5c, Rp1, Jag1, Usp29, Gm45105, Prph2, 4930447C04Rik,
Phf14, 2610005L07Rik, Gbp5, Fbxl5, Cul4a, Ttn, Ogt, Lin7c, Gm21092, Pde6b, Gngt1, Zzz3, Camk1d, Pde3b, Ccdc126, Brca2, Map4, Glb1l2, Acadsb, Ndnf, Pde1c, Trpm1, Tanc1, Galnt13, Xiap,
Abca8a, Myo9a, Maip1, Gpsm2, Stk35, Psmc2, Celf2, Ces2b, Cldn34c1, Gm43960, Nom1, Pcmtd2, Dpp10, Crb1, Ptprd, Sparcl1, Anp32e, Gm13722, Gm42927, Dnm3, Gm29666, BB114814, Gm44715, Slc6a18, Gm8956,
Adam12, Gm4631, Mef2a, Snx10, Vps35, Tyms, Caps2, Krit1, Hsd3b2, Ccdc171, Ppm1b, Dcph1, Slc30a9, Pgm2l1, Phf21a, Nxnl1, Tspan18, Rpl5, Rad1, Grk1, Zfp964, Arr3, Acaca

Gene list: Dgcr8 Cone photoreceptors - Post natal day 50 knockout GSE58498
Study: GSE58498
